# BRD-K28296557_Akt inhibitor IV_HCT116_6.0_h_10.0_um

Organism: Homo sapiens
Source: Harmonizome dataset LINCS L1000 CMAP Signatures of Differentially Expressed Genes for Small Molecules
Set type: small molecule perturbation
Association: gene-small molecule associations by differential expression of gene following small molecule perturbation
Measurement: gene expression by L1000 assay

Increased expression (91):
- 1060P11.3
- AARS1 (alanyl-tRNA synthetase 1)
- AKAP12 (A-kinase anchoring protein 12)
- ANXA1 (annexin A1)
- APOD (apolipoprotein D)
- AREG (amphiregulin)
- ARG2 (arginase 2)
- ARHGEF2 (Rho/Rac guanine nucleotide exchange factor 2)
- ARID5B (AT-rich interaction domain 5B)
- ASNS (asparagine synthetase (glutamine-hydrolyzing))
- ATF3 (activating transcription factor 3)
- BAMBI (BMP and activin membrane bound inhibitor)
- CALD1 (caldesmon 1)
- CARS1 (cysteinyl-tRNA synthetase 1)
- CCN2 (cellular communication network factor 2)
- CCND2 (cyclin D2)
- CCNG2 (cyclin G2)
- CD74 (CD74 molecule)
- CD9 (CD9 molecule)
- CDK14 (cyclin dependent kinase 14)
- CHIC2 (cysteine rich hydrophobic domain 2)
- CLIC4 (CLIC family member 4)
- COL4A5 (collagen type IV alpha 5 chain)
- COL5A2 (collagen type V alpha 2 chain)
- CREB3L2 (cAMP responsive element binding protein 3 like 2)
- CTSB (cathepsin B)
- DDIT3 (DNA damage inducible transcript 3)
- DDIT4 (DNA damage inducible transcript 4)
- DNAJB9 (DnaJ heat shock protein family (Hsp40) member B9)
- DSG2 (desmoglein 2)
- EGR1 (early growth response 1)
- ENPP1 (ectonucleotide pyrophosphatase/phosphodiesterase 1)
- F2R (coagulation factor II thrombin receptor)
- FBN2 (fibrillin 2)
- FERMT2 (FERM domain containing kindlin 2)
- FN1 (fibronectin 1)
- FRMD4B (FERM domain containing 4B)
- GADD45A (growth arrest and DNA damage inducible alpha)
- GADD45B (growth arrest and DNA damage inducible beta)
- GBP1 (guanylate binding protein 1)
- GLRX (glutaredoxin)
- GOLT1B (golgi transport 1B)
- H2AC6 (H2A clustered histone 6)
- HERPUD1 (homocysteine inducible ER protein with ubiquitin like domain 1)
- HLA-DRA (major histocompatibility complex, class II, DR alpha)
- IFI16 (interferon gamma inducible protein 16)
- IFRD1 (interferon related developmental regulator 1)
- IGFBP5 (insulin like growth factor binding protein 5)
- IL6ST (interleukin 6 cytokine family signal transducer)
- INHBA (inhibin subunit beta A)
- KRT23 (keratin 23)
- LMO3 (LIM domain only 3)
- MAP1LC3B (microtubule associated protein 1 light chain 3 beta)
- MME (membrane metalloendopeptidase)
- NFIL3 (nuclear factor, interleukin 3 regulated)
- NIBAN1 (niban apoptosis regulator 1)
- PDE8B (phosphodiesterase 8B)
- PDGFC (platelet derived growth factor C)
- PDGFRA (platelet derived growth factor receptor alpha)
- PHGDH (phosphoglycerate dehydrogenase)
- PIK3CA (phosphatidylinositol-4,5-bisphosphate 3-kinase catalytic subunit alpha)
- PKIG (cAMP-dependent protein kinase inhibitor gamma)
- PTN (pleiotrophin)
- RB1 (RB transcriptional corepressor 1)
- RB1CC1 (RB1 inducible coiled-coil 1)
- RBP4 (retinol binding protein 4)
- RCAN1 (regulator of calcineurin 1)
- S100A1 (S100 calcium binding protein A1)
- S100P (S100 calcium binding protein P)
- SARS1 (seryl-tRNA synthetase 1)
- SAT1 (spermidine/spermine N1-acetyltransferase 1)
- SEMA3C (semaphorin 3C)
- SERPINA1 (serpin family A member 1)
- SFRP1 (secreted frizzled related protein 1)
- SPOCK1 (SPARC (osteonectin), cwcv and kazal like domains proteoglycan 1)
- ST6GALNAC5 (ST6 N-acetylgalactosaminide alpha-2,6-sialyltransferase 5)
- STC2 (stanniocalcin 2)
- SULF1 (sulfatase 1)
- THBS1 (thrombospondin 1)
- TNFSF10 (TNF superfamily member 10)
- TNFSF4 (TNF superfamily member 4)
- TRPS1 (transcriptional repressor GATA binding 1)
- UBE2L6 (ubiquitin conjugating enzyme E2 L6)
- VEGFA (vascular endothelial growth factor A)
- VTCN1 (V-set domain containing T cell activation inhibitor 1)
- WSB1 (WD repeat and SOCS box containing 1)
- XBP1 (X-box binding protein 1)
- XIST (X inactive specific transcript)
- YPEL5 (yippee like 5)
- ZMAT3 (zinc finger matrin-type 3)
- ZNF91 (zinc finger protein 91)

Decreased expression (62):
AGPAT5 AKAP8 ANP32A ATMIN CASP7 CCND1 CD81 CDC25A CH25H CHERP CLDN10 CRIP1 CXCL6 DBF4 DDX3Y ECI2 EDNRB ETFB FABP5 FAIM FUS FUT4 GAL GCH1 HERC2
HLA-DQB1 HSPA8 IMPA2 KDM5D KLF4 LPCAT1 LTF MGLL MRPL12 NETO2 NR4A2 NUP210 NUP62 OXA1L PNP PODXL PPP2R1B PRDX2 PROM1 PRPF4 RBP1 RET RNF167 RPS4Y1 RRP1B
SEMA4C SRSF7 SRSF8 STEAP3 TCN1 TIPARP TLCD3A TMEM109 TMEM97 TPPP3 UCHL1 VAT1
